Organism: Homo sapiens
Source: Harmonizome dataset LINCS L1000 CMAP Signatures of Differentially Expressed Genes for Small Molecules
Set type: small molecule perturbation
Association: gene-small molecule associations by differential expression of gene following small molecule perturbation
Measurement: gene expression by L1000 assay

Increased expression (65):
- PSAT1 (phosphoserine aminotransferase 1)
- SLC3A2 (solute carrier family 3 member 2)
- SQSTM1 (sequestosome 1)
- XPOT (exportin for tRNA)
- GARS1 (glycyl-tRNA synthetase 1)
- TXNRD1 (thioredoxin reductase 1)
- MAFF (MAF bZIP transcription factor F)
- TXNIP (thioredoxin interacting protein)
- CDKN1C (cyclin dependent kinase inhibitor 1C)
- CPVL (carboxypeptidase vitellogenic like)
- DDIT3 (DNA damage inducible transcript 3)
- ASS1 (argininosuccinate synthase 1)
- CTH (cystathionine gamma-lyase)
- TSPAN8 (tetraspanin 8)
- DUSP5 (dual specificity phosphatase 5)
- ATF3 (activating transcription factor 3)
- TRIB3 (tribbles pseudokinase 3)
- PTX3 (pentraxin 3)
- 1060P11.3
- MSLN (mesothelin)
- RELB (RELB proto-oncogene, NF-kB subunit)
- AARS1 (alanyl-tRNA synthetase 1)
- WARS1 (tryptophanyl-tRNA synthetase 1)
- MICAL2 (microtubule associated monooxygenase, calponin and LIM domain containing 2)
- BIRC3 (baculoviral IAP repeat containing 3)
- NAMPT (nicotinamide phosphoribosyltransferase)
- PLS3 (plastin 3)
- PMAIP1 (phorbol-12-myristate-13-acetate-induced protein 1)
- IFRD1 (interferon related developmental regulator 1)
- EPRS1 (glutamyl-prolyl-tRNA synthetase 1)
- ASNS (asparagine synthetase (glutamine-hydrolyzing))
- SLC7A11 (solute carrier family 7 member 11)
- LGR5 (leucine rich repeat containing G protein-coupled receptor 5)
- NEAT1 (nuclear paraspeckle assembly transcript 1)
- PPM1H (protein phosphatase, Mg2+/Mn2+ dependent 1H)
- HK2 (hexokinase 2)
- STC2 (stanniocalcin 2)
- HMOX1 (heme oxygenase 1)
- FOSL2 (FOS like 2, AP-1 transcription factor subunit)
- CCL20 (C-C motif chemokine ligand 20)
- CDKN1A (cyclin dependent kinase inhibitor 1A)
- ARHGEF2 (Rho/Rac guanine nucleotide exchange factor 2)
- CD55 (CD55 molecule (Cromer blood group))
- KLHL24 (kelch like family member 24)
- IRS2 (insulin receptor substrate 2)
- NFIL3 (nuclear factor, interleukin 3 regulated)
- PDGFA (platelet derived growth factor subunit A)
- RNMT (RNA guanine-7 methyltransferase)
- XIST (X inactive specific transcript)
- PHGDH (phosphoglycerate dehydrogenase)
- SLC7A1 (solute carrier family 7 member 1)
- ATP2B1 (ATPase plasma membrane Ca2+ transporting 1)
- FHL2 (four and a half LIM domains 2)
- ATF4 (activating transcription factor 4)
- INHBA (inhibin subunit beta A)
- DDIT4 (DNA damage inducible transcript 4)
- GDF15 (growth differentiation factor 15)
- ZBTB18 (zinc finger and BTB domain containing 18)
- CHIC2 (cysteine rich hydrophobic domain 2)
- CEBPG (CCAAT enhancer binding protein gamma)
- CXCL8 (C-X-C motif chemokine ligand 8)
- JMJD1C (jumonji domain containing 1C)
- SLC25A36 (solute carrier family 25 member 36)
- XBP1 (X-box binding protein 1)
- GFPT1 (glutamine--fructose-6-phosphate transaminase 1)

Decreased expression (24):
MARCKS, COL3A1, NRP1, RPS4Y1, SLC2A5, CRABP2, TUBB2A, MREG, HS3ST1, SDC1, CBR3, SERPING1, TUBB3, TRIL, SNRNP25, NETO2, CA12, HLA-DQB1, PRSS23, PLK1, HPGD, ISOC1, TMEM14A, MEIS2

Set: BRD-K64517075_-666_A375_6.0_h_10.0_um
